# LJP007 A375 24H-dasatinib-0.37

Organism: Homo sapiens
Source: Enrichr library LINCS L1000 Chem Pert
Set type: genes differentially expressed after treatment with a drug or compound
Resource: https://clue.io/

Up-regulated or higher (114):
A2M, ABCC3, ADD3, ALDH3A2, ALDOA, ALOX5AP, ARHGEF40, ASS1, ATM, BAMBI, BEX1, BEX4, BHLHE41, C14orf132, C3, CA2, CAMK2N1, CAPN3, CCP110, CD55, CEACAM6, CEMIP, CEMIP2, CSRP1, DAB2,
DDR2, DHCR24, DYNLT3, EIF2S3, ERBB3, ETS2, F13A1, FCGBP, FGG, FXYD3, GLG1, GLRX, GOLGA8A, GOLGA8B, GPATCH8, GPX2, GSN, GUSBP3, HLA-E, ID4, IGFBP3, IGFBP5, JAG1, KCNK3, LEF1,
LGALS3BP, LGALS4, LGR5, LOC100272216, LTBP1, MACF1, MAF, MAPT, MID1IP1, MINDY1, MTUS1, MVP, MXRA5, NHERF1, NPIPB3, NR4A2, OLFM4, ORAI3, PAM, PBXIP1, PDIA3, PGGHG, PIK3R1, PLEKHA5, PRAF2,
PRDX2, PTP4A3, RETREG1, RHOV, RNF128, SCCPDH, SCD5, SELENBP1, SELENOP, SERINC5, SLC16A6, SLC26A2, SLC67A1, SLC6A8, SOBP, SRRM2, SRSF6, SSPN, STT3A, SULT1A1, SULT1A2, SVIL, SYNE3, TCN1, TENT5A,
TMEM45A, TMT1A, TNS1, TPP1, TSPAN8, TST, TUBA1A, UCP2, USP22, WDR45, WFDC1, WFDC2, WIPI1, XIST

Down-regulated or lower (112):
AK4, AMIGO2, ARL4A, ASPM, BIRC5, BTG3, C1orf115, C6orf62, CCN1, CCNA2, CCNF, CDK1, CDKN3, CENPA, CENPU, CEP55, CHRDL1, CKS1B, CKS2, CLPX, CNR1, CSE1L, CXCL12, CXCL9, DCK,
DEK, DLGAP5, DTL, EFEMP1, ELK3, EPHA3, EZH2, FAM3C, FGF2, FOSL1, FOXM1, GRWD1, GTSE1, GUCY1B1, H2AZ1, H2BC8, HERC5, HJURP, HMGB2, HOXA5, HOXC6, HPRT1, HSD17B11, HSPA1A, HSPD1,
HSPH1, IGKC, IGKV1-5, IGKV4-1, KIF14, KIF18B, KIF20A, KLK5, KRT7, LAPTM4B, LMO4, MAD2L1, MCUB, MELK, MLF1, MOK, MT1E, MT1F, MT1H, MT1M, MYBL2, NCAPG, NDC80, NEK2, NETO2,
NR1H2, PAWR, PBK, PCK1, PEA15, PLK1, PLK2, PLPPR1, POLE2, QKI, RARRES1, RPIA, S100A2, SCGB2A2, SERPINB2, SERPINH1, SMC4, SMURF2, SNRPB, SPC25, STMN1, TCTN1, TEX10, TEX30, TM4SF1,
TMEM158, TOP2A, TPM1, TTK, TWF1, TYMS, UBE2C, UBE2S, UGCG, USP1, YKT6, ZMYM2
